Organism: Homo sapiens
Source: Harmonizome dataset Tahoe Therapeutics Tahoe 100M Perturbation Atlas
Set type: drug perturbation
Association: gene-drug perturbation associations by differential expression of gene following drug perturbation
Measurement: gene expression by RNA-seq

Increased expression (100):
- VCL (vinculin)
- TLE4 (TLE family member 4, transcriptional corepressor)
- GAPDH (glyceraldehyde-3-phosphate dehydrogenase)
- FMN1 (formin 1)
- THSD4 (thrombospondin type 1 domain containing 4)
- MEIS2 (Meis homeobox 2)
- NALF1 (NALCN channel auxiliary factor 1)
- DST (dystonin)
- HNRNPA2B1 (heterogeneous nuclear ribonucleoprotein A2/B1)
- FAM107B (family with sequence similarity 107 member B)
- ZSWIM6 (zinc finger SWIM-type containing 6)
- CDH10 (cadherin 10)
- ZMIZ1 (zinc finger MIZ-type containing 1)
- HSP90AB1 (heat shock protein 90 alpha family class B member 1)
- LRFN5 (leucine rich repeat and fibronectin type III domain containing 5)
- LPP (LIM domain containing preferred translocation partner in lipoma)
- VMP1 (vacuole membrane protein 1)
- MED13 (mediator complex subunit 13)
- EEF1A1 (eukaryotic translation elongation factor 1 alpha 1)
- COL1A1 (collagen type I alpha 1 chain)
- EEF2 (eukaryotic translation elongation factor 2)
- SYT1 (synaptotagmin 1)
- HSPA8 (heat shock protein family A (Hsp70) member 8)
- AMOTL1 (angiomotin like 1)
- SLIT2 (slit guidance ligand 2)
- ANTXR1 (ANTXR cell adhesion molecule 1)
- KLF7 (KLF transcription factor 7)
- ARIH1 (ariadne RBR E3 ubiquitin protein ligase 1)
- TPST1 (tyrosylprotein sulfotransferase 1)
- SEPTIN9 (septin 9)
- SMYD3 (SET and MYND domain containing 3)
- PSD3 (pleckstrin and Sec7 domain containing 3)
- EXT1 (exostosin glycosyltransferase 1)
- PTPRK (protein tyrosine phosphatase receptor type K)
- B2M (beta-2-microglobulin)
- STAT1 (signal transducer and activator of transcription 1)
- DNM3 (dynamin 3)
- FAM13A (family with sequence similarity 13 member A)
- WAC (WW domain containing adaptor with coiled-coil)
- HNRNPC (heterogeneous nuclear ribonucleoprotein C)
- PRKCA (protein kinase C alpha)
- FERMT2 (FERM domain containing kindlin 2)
- PTPRD (protein tyrosine phosphatase receptor type D)
- CTNNA1 (catenin alpha 1)
- HELZ (helicase with zinc finger)
- STAT3 (signal transducer and activator of transcription 3)
- KMT2C (lysine methyltransferase 2C)
- SLC16A3 (solute carrier family 16 member 3)
- PDZRN3 (PDZ domain containing ring finger 3)
- PCBP3 (poly(rC) binding protein 3)
- THBS1 (thrombospondin 1)
- ADAR (adenosine deaminase RNA specific)
- RPL23 (ribosomal protein L23)
- UBR5 (ubiquitin protein ligase E3 component n-recognin 5)
- STK38L (serine/threonine kinase 38 like)
- PDE3A (phosphodiesterase 3A)
- SPAG9 (sperm associated antigen 9)
- TUFT1 (tuftelin 1)
- HIVEP2 (HIVEP zinc finger 2)
- PTPRE (protein tyrosine phosphatase receptor type E)
- MYH9 (myosin heavy chain 9)
- CSNK1A1 (casein kinase 1 alpha 1)
- DNMBP (dynamin binding protein)
- PRRC2C (proline rich coiled-coil 2C)
- CTNND1 (catenin delta 1)
- SLC38A2 (solute carrier family 38 member 2)
- RIGI (RNA sensor RIG-I)
- TPM4 (tropomyosin 4)
- AHNAK (AHNAK nucleoprotein)
- NPAS2 (neuronal PAS domain protein 2)
- NBAS (NBAS subunit of NRZ tethering complex)
- COL3A1 (collagen type III alpha 1 chain)
- MYCN (MYCN proto-oncogene, bHLH transcription factor)
- IGF2BP2 (insulin like growth factor 2 mRNA binding protein 2)
- GPATCH8 (G-patch domain containing 8)
- RPL26 (ribosomal protein L26)
- EIF2AK2 (eukaryotic translation initiation factor 2 alpha kinase 2)
- RABGEF1 (RAB guanine nucleotide exchange factor 1)
- ITGB1 (integrin subunit beta 1)
- VPS13B (vacuolar protein sorting 13 homolog B)
- PABPC1 (poly(A) binding protein cytoplasmic 1)
- RPS8 (ribosomal protein S8)
- FNBP1 (formin binding protein 1)
- CALD1 (caldesmon 1)
- IGF1R (insulin like growth factor 1 receptor)
- PCM1 (pericentriolar material 1)
- MYO6 (myosin VI)
- RAD51B (RAD51 paralog B)
- MX1 (MX dynamin like GTPase 1)
- ZMYM2 (zinc finger MYM-type containing 2)
- LRRFIP1 (LRR binding FLII interacting protein 1)
- MEF2A (myocyte enhancer factor 2A)
- TCF7L2 (transcription factor 7 like 2)
- KLHL13 (kelch like family member 13)
- ERC1 (ELKS/RAB6-interacting/CAST family member 1)
- TRA2A (transformer 2 alpha homolog)
- LSAMP (limbic system associated membrane protein)
- HAND2 (heart and neural crest derivatives expressed 2)
- INTS6 (integrator complex subunit 6)
- TRIP12 (thyroid hormone receptor interactor 12)

Decreased expression (100):
DDX1, IGF2, GPC5, HSP90B1, FRMD4A, NDRG1, IGFBP3, CEMIP, PDIA3, SMARCC1, BMPR2, GULP1, PLAT, GARS1, PCDH9, MAML2, ITPRID2, ANKRD17, PLCB4, PHLDA1, CADM2, TANC2, NRG1, GDF15, LINGO2,
RPLP0, SETD5, CUX1, ACACA, ASPH, ESYT2, SCG2, IARS1, BCAT1, AKT3, AGAP1, NREP, AFF3, RPTOR, EIF2S2, PTGS2, COL4A5, RBPJ, TOX, DLG1, DEK, H1-0, DLC1, PTPRM, RANBP17,
PPP1CC, MTHFD1L, PCDH11Y, HSPA5, RNF145, IGFBP4, LGALS3BP, NUCKS1, TBC1D19, COPA, DKK2, RPS24, TAF1D, NUFIP2, KATNBL1, ACLY, XPNPEP3, PRAME, DENND1A, LRPPRC, ASCC3, ARID2, RPS6KC1, TIMP2, KIF26A,
ROBO2, ERRFI1, HM13, PPP1R10, RNF149, SRRM2, CEP57, ATM, NAMPT, RPS5, KDM6B, CPED1, SEC61G, CCT4, KCNIP4, TOMM20, RTN4, BTG1, U2SURP, DPYSL2, SLC7A11, GHR, STC1, RHOBTB3, SUGCT

Gene set: ML264_CHP-212
ML264 perturbation in CHP-212 cell line (Tahoe Therapeutics)
